# AE-28-WC14_10uM

Organism: Homo sapiens
Source: Harmonizome dataset NIBR DRUG-seq U2OS MoA Box Gene Expression Profiles
Set type: drug perturbation
Association: gene-drug perturbation associations by differential expression of gene following drug perturbation
Measurement: gene expression by RNA-seq

Dose=10uM, Trichlorfon, Butyrylcholinesterase Inhibitors targeting BCHE (Novartis, 5853)

Increased expression (6):
- NT5DC2 (5'-nucleotidase domain containing 2)
- RPL7 (ribosomal protein L7)
- RPL23 (ribosomal protein L23)
- MYL6B (myosin light chain 6B)
- RPS4X (ribosomal protein S4 X-linked)
- CCT7 (chaperonin containing TCP1 subunit 7)

Decreased expression (1):
- AP2S1 (adaptor related protein complex 2 subunit sigma 1)

Link: https://pubchem.ncbi.nlm.nih.gov/compound/5853
